Gene set: CPC020 HT29 6H-BRD-K06666320-10.0
Species: Homo sapiens
Database: Enrichr library LINCS L1000 Chem Pert
Set type: genes differentially expressed after treatment with a drug or compound
Resource: https://clue.io/

Up-regulated or higher (115):
- BCKDK (branched chain keto acid dehydrogenase kinase)
- SLC14A2 (solute carrier family 14 member 2)
- PRDX1 (peroxiredoxin 1)
- ADRA2B (adrenoceptor alpha 2B)
- HSD17B11 (hydroxysteroid 17-beta dehydrogenase 11)
- ARHGAP19 (Rho GTPase activating protein 19)
- OR2B2 (olfactory receptor family 2 subfamily B member 2)
- PTPRC (protein tyrosine phosphatase receptor type C)
- ATP5F1D (ATP synthase F1 subunit delta)
- FZD3 (frizzled class receptor 3)
- ATN1 (atrophin 1)
- DOCK2 (dedicator of cytokinesis 2)
- AKR1B1 (aldo-keto reductase family 1 member B)
- AGO2 (argonaute RISC catalytic component 2)
- CD244 (CD244 molecule)
- NPHS1 (NPHS1 adhesion molecule, nephrin)
- ADRA2A (adrenoceptor alpha 2A)
- NR3C1 (nuclear receptor subfamily 3 group C member 1)
- FAM149B1 (family with sequence similarity 149 member B1)
- ZNF148 (zinc finger protein 148)
- MIS18A (MIS18 kinetochore protein A)
- ZNHIT2 (zinc finger HIT-type containing 2)
- ITM2B (integral membrane protein 2B)
- ITGA2B (integrin subunit alpha 2b)
- CYP1A2 (cytochrome P450 family 1 subfamily A member 2)
- PMPCA (peptidase, mitochondrial processing subunit alpha)
- ARHGAP28 (Rho GTPase activating protein 28)
- ITPR1 (inositol 1,4,5-trisphosphate receptor type 1)
- LDHC (lactate dehydrogenase C)
- H4C4 (H4 clustered histone 4)
- DDB1 (damage specific DNA binding protein 1)
- CEP76 (centrosomal protein 76)
- HNRNPH3 (heterogeneous nuclear ribonucleoprotein H3)
- ITGA10 (integrin subunit alpha 10)
- CARMIL1 (capping protein regulator and myosin 1 linker 1)
- PNLIPRP2 (pancreatic lipase related protein 2 (gene/pseudogene))
- NR2F6 (nuclear receptor subfamily 2 group F member 6)
- EDEM3 (ER degradation enhancing alpha-mannosidase like protein 3)
- BCAP29 (B cell receptor associated protein 29)
- ST3GAL6 (ST3 beta-galactoside alpha-2,3-sialyltransferase 6)
- EN1 (engrailed homeobox 1)
- PRPF18 (pre-mRNA processing factor 18)
- CLDN7 (claudin 7)
- MTCL1 (microtubule crosslinking factor 1)
- AP2B1 (adaptor related protein complex 2 subunit beta 1)
- CEP72 (centrosomal protein 72)
- NFATC3 (nuclear factor of activated T cells 3)
- GRM5 (glutamate metabotropic receptor 5)
- CFLAR (CASP8 and FADD like apoptosis regulator)
- ATP11A (ATPase phospholipid transporting 11A)
- KCND3 (potassium voltage-gated channel subfamily D member 3)
- ATXN10 (ataxin 10)
- DICER1 (dicer 1, ribonuclease III)
- DLEC1 (DLEC1 cilia and flagella associated protein)
- ARID5B (AT-rich interaction domain 5B)
- ATP2B3 (ATPase plasma membrane Ca2+ transporting 3)
- NABP1 (nucleic acid binding protein 1)
- ANK2 (ankyrin 2)
- AHCYL2 (adenosylhomocysteinase like 2)
- BAZ2A (bromodomain adjacent to zinc finger domain 2A)
- AQP1 (aquaporin 1 (Colton blood group))
- CPD (carboxypeptidase D)
- BCLAF1 (BCL2 associated transcription factor 1)
- ATXN2L (ataxin 2 like)
- CYTH1 (cytohesin 1)
- ERG (ETS transcription factor ERG)
- APOE (apolipoprotein E)
- DDX28 (DEAD-box helicase 28)
- NR3C2 (nuclear receptor subfamily 3 group C member 2)
- CCND2 (cyclin D2)
- UTP14A (UTP14A small subunit processome component)
- ENDOU (endonuclease, poly(U) specific)
- PHKB (phosphorylase kinase regulatory subunit beta)
- HNRNPAB (heterogeneous nuclear ribonucleoprotein A/B)
- NEU2 (neuraminidase 2)
- DCAF11 (DDB1 and CUL4 associated factor 11)
- EMC7 (ER membrane protein complex subunit 7)
- LOX (lysyl oxidase)
- CLOCK (clock circadian regulator)
- KLK13 (kallikrein related peptidase 13)
- KRT4 (keratin 4)
- TBC1D1 (TBC1 domain family member 1)
- MAP3K3 (mitogen-activated protein kinase kinase kinase 3)
- FDFT1 (farnesyl-diphosphate farnesyltransferase 1)
- ARHGAP35 (Rho GTPase activating protein 35)
- LHCGR (luteinizing hormone/choriogonadotropin receptor)
- CAPN6 (calpain 6)
- DHRS7 (dehydrogenase/reductase 7)
- EPB41L3 (erythrocyte membrane protein band 4.1 like 3)
- DMWD (DM1 locus, WD repeat containing)
- PRKAG2 (protein kinase AMP-activated non-catalytic subunit gamma 2)
- PGGT1B (protein geranylgeranyltransferase type I subunit beta)
- TMPRSS3 (transmembrane serine protease 3)
- ITGB3 (integrin subunit beta 3)
- DGUOK (deoxyguanosine kinase)
- F3 (coagulation factor III, tissue factor)
- RAC2 (Rac family small GTPase 2)
- FAM234B (family with sequence similarity 234 member B)
- ALG12 (ALG12 alpha-1,6-mannosyltransferase)
- PPP2R5D (protein phosphatase 2 regulatory subunit B'delta)
- BCL10 (BCL10 immune signaling adaptor)
- BAHCC1 (BAH domain and coiled-coil containing 1)
- SYK (spleen associated tyrosine kinase)
- NUBP2 (NUBP iron-sulfur cluster assembly factor 2, cytosolic)
- JPT2 (Jupiter microtubule associated homolog 2)
- BCR (BCR activator of RhoGEF and GTPase)
- CIB2 (calcium and integrin binding family member 2)
- EHD1 (EH domain containing 1)
- REEP5 (receptor accessory protein 5)
- ATF1 (activating transcription factor 1)
- GTF2H2B (general transcription factor IIH subunit 2B (pseudogene))
- COPZ1 (coat protein complex I subunit zeta 1)
- CERS4 (ceramide synthase 4)
- KIF18B (kinesin family member 18B)
- ZNF783 (zinc finger protein 783)

Down-regulated or lower (97):
- KHDC4 (KH domain containing 4, pre-mRNA splicing factor)
- DDX3X (DEAD-box helicase 3 X-linked)
- COPS8 (COP9 signalosome subunit 8)
- GNPDA1 (glucosamine-6-phosphate deaminase 1)
- BECN1 (beclin 1)
- CAPNS1 (calpain small subunit 1)
- CRB1 (crumbs cell polarity complex component 1)
- TP53BP1 (tumor protein p53 binding protein 1)
- CENPC (centromere protein C)
- BATF (basic leucine zipper ATF-like transcription factor)
- STAT5B (signal transducer and activator of transcription 5B)
- BLOC1S1 (biogenesis of lysosomal organelles complex 1 subunit 1)
- ALOX12 (arachidonate 12-lipoxygenase, 12S type)
- ARPC2 (actin related protein 2/3 complex subunit 2)
- HROB (homologous recombination factor with OB-fold)
- EGFR (epidermal growth factor receptor)
- PLXND1 (plexin D1)
- DEGS1 (delta 4-desaturase, sphingolipid 1)
- WASHC5 (WASH complex subunit 5)
- ADAMTS7 (ADAM metallopeptidase with thrombospondin type 1 motif 7)
- CREBBP (CREB binding lysine acetyltransferase)
- PLCB3 (phospholipase C beta 3)
- ATP2A3 (ATPase sarcoplasmic/endoplasmic reticulum Ca2+ transporting 3)
- ASB1 (ankyrin repeat and SOCS box containing 1)
- CACNA2D1 (calcium voltage-gated channel auxiliary subunit alpha2delta 1)
- BCAT2 (branched chain amino acid transaminase 2)
- RALA (RAS like proto-oncogene A)
- ARIH2 (ariadne RBR E3 ubiquitin protein ligase 2)
- RXYLT1 (ribitol xylosyltransferase 1)
- DSG2 (desmoglein 2)
- NNT (nicotinamide nucleotide transhydrogenase)
- ICAM3 (intercellular adhesion molecule 3)
- ARHGAP44 (Rho GTPase activating protein 44)
- ARHGAP25 (Rho GTPase activating protein 25)
- PPIG (peptidylprolyl isomerase G)
- PSME2 (proteasome activator subunit 2)
- FAT1 (FAT atypical cadherin 1)
- TSR3 (TSR3 ribosome maturation factor)
- C3 (complement C3)
- PSMD10 (proteasome 26S subunit, non-ATPase 10)
- AMBN (ameloblastin)
- AGGF1 (angiogenic factor with G-patch and FHA domains 1)
- CPNE3 (copine 3)
- AKR1C1 (aldo-keto reductase family 1 member C1)
- ANXA5 (annexin A5)
- KRTAP9-9 (keratin associated protein 9-9)
- SKIC2 (SKI2 subunit of superkiller complex)
- CACNA1I (calcium voltage-gated channel subunit alpha1 I)
- GGCX (gamma-glutamyl carboxylase)
- ADH7 (alcohol dehydrogenase 7 (class IV), mu or sigma polypeptide)
- INPP1 (inositol polyphosphate-1-phosphatase)
- CHD9 (chromodomain helicase DNA binding protein 9)
- ANXA3 (annexin A3)
- CAPRIN1 (cell cycle associated protein 1)
- HESX1 (HESX homeobox 1)
- CHST3 (carbohydrate sulfotransferase 3)
- ACOT7 (acyl-CoA thioesterase 7)
- NUS1P3 (NUS1 pseudogene 3)
- CTSD (cathepsin D)
- CUL9 (cullin 9)
- RPN1 (ribophorin I)
- CCNT2 (cyclin T2)
- CASKIN2 (CASK interacting protein 2)
- TIMP2 (TIMP metallopeptidase inhibitor 2)
- GNA12 (G protein subunit alpha 12)
- CCDC40 (coiled-coil domain 40 molecular ruler complex subunit)
- ARL1 (ARF like GTPase 1)
- PHKG2 (phosphorylase kinase catalytic subunit gamma 2)
- PIK3R4 (phosphoinositide-3-kinase regulatory subunit 4)
- BABAM2 (BRISC and BRCA1 A complex member 2)
- ANO10 (anoctamin 10)
- CETP (cholesteryl ester transfer protein)
- PLSCR3 (phospholipid scramblase 3)
- ELF5 (E74 like ETS transcription factor 5)
- HTATSF1 (HIV-1 Tat specific factor 1)
- ANKRD27 (ankyrin repeat domain 27)
- GPX7 (glutathione peroxidase 7)
- CNOT4 (CCR4-NOT transcription complex subunit 4)
- AMACR (alpha-methylacyl-CoA racemase)
- FAM222B (family with sequence similarity 222 member B)
- JMJD6 (jumonji domain containing 6, arginine demethylase and lysine hydroxylase)
- EML3 (EMAP like 3)
- CLDN9 (claudin 9)
- FLOT1 (flotillin 1)
- RECK (reversion inducing cysteine rich protein with kazal motifs)
- EID1 (EP300 interacting inhibitor of differentiation 1)
- LIPA (lipase A, lysosomal acid type)
- BACH1 (BTB domain and CNC homolog 1)
- RFC2 (replication factor C subunit 2)
- FKBP4 (FKBP prolyl isomerase 4)
- CA12 (carbonic anhydrase 12)
- BHLHE40 (basic helix-loop-helix family member e40)
- STAT3 (signal transducer and activator of transcription 3)
- SLC25A14 (solute carrier family 25 member 14)
- DAG1 (dystroglycan 1)
- SPAG7 (sperm associated antigen 7)
- PSMD2 (proteasome 26S subunit ubiquitin receptor, non-ATPase 2)
